Able Endotheliocytes Cultivated Electrospun GSE123045 1
Homo sapiens, Enrichr library RNAseq Automatic GEO Signatures Human

Study: GSE123045
Set type: genes differentially expressed between conditions of a GEO RNA-seq study

Up-regulated or higher (250):
AC004057.1 AC010970.2 AC110615.1 ACE ACKR4 ADAMTS9 ADCY5 ADM AFF2 AGAP3 AHR AKR1C1 AL135787.1 AL365273.1 ALDH1A2 AMN1 ANGPTL2 APOE AQP1 ARHGEF3 ARL4A ARRDC2 ATP2B1 AUP1 B3GALT4
BAALC BACC1 BCL6B BKGD BMF BMPER BSCL2 BTG1 C1orf21 C1QC C1QTNF5 CACFD1 CAMLG CCM2L CD74 CDKN1B CDRT4 CEMIP CEMP1 CFAP36 CH25H CLIC2 CLIP3 CLK1 CMKLR1
COL14A1 COL23A1 CPAMD8 CPXM1 CRTAC1 CRYAB CSPG4 CUTA CXCL16 CXXC5 CYB5D2 CYP1A1 CYP27A1 CYSTM1 DCN DDIT3 DLL1 DNAJC4 DPH5 DUSP4 DUSP5 EAPP EBF4 ECH1 EDC3
EEF1A1P5 EEIG1 EFCC1 EIF1B ELK3 ENTPD1 EPHX1 ETS2 FAM156B FBXL8 FGF17 FTH1 FTH1P7 FTL FXYD6 GBP2 GCLM GCOM1 GDF3 GDPD5 GEM GGTA1P GHDC GIMAP5 GLRX
GPR146 GUCY1A1 HDAC4 HEBP1 HEBP2 HLX HMGCR HMGCS1 HMOX1 HS3ST1 HSD17B11 HSD17B14 HTR2B ICA1 ID1 ID2 IDI1 IER5L IFT43 IGBP1 IGFBP4 IL33 ING4 INKA1 INO80B
INSIG1 IRAK2 IRS2 ITGB4 KCNN2 KCTD12 KLF2 KLHL3 LAMB3 LDB2 LEPR LMO2 LPAR6 LRP4 LTBP4 LY96 LYN MAFB MAP1LC3A MEDAG MGP MSMO1 MTRNR2L1 MTRNR2L10 MTRNR2L11
MTRNR2L4 MTRNR2L6 MTURN MYZAP NBEA NDRG2 NFKBIA NHERF2 NID2 NOS3 NPC2 NPR1 NQO1 NR3C1 NRROS NTAN1 NUPR1 OBSL1 OSGIN1 OTC PANX2 PCDHGB7 PCDHGC3 PDGFD PDK4
PFDN5 PLIN2 PLPP3 PLTP PLXDC2 PPFIBP2 PROX1 PTGR1 RAB24 RALGAPA2 RAMP2 RAPGEF3 RASGRP3 RCBTB2 RENBP RGPD2 RIN2 RNASEH2C RP11-466H18.1 RP11-51F16.8 RPL15P3 RPL28 RPL32P29 RPP25 RPS26P6
RPS27 RPS6KA5 SDCBP SEMA7A SETBP1 SHC2 SIGIRR SLC2A3 SLC3A2 SLC40A1 SLC41A3 SLC43A1 SLC48A1 SLC7A11 SMARCA2 SMIM26 SORBS1 SORT1 SOX18 SQSTM1 ST8SIA4 SYF2 TBC1D15 TBC1D17 TEK
THYN1 TIMP1 TIPE3 TKT TMEM204 TMEM258 TMEM35B TNFRSF14 TSC22D1 TSC22D3 TSG101 TSHZ1 TSPAN7 VGLL4 VIPR1 VPS28 WSCD1 ZACN ZFP36L1 ZNF358 ZNF385D ZNF572 ZNF581 ZNF658 ZSCAN16

Down-regulated or lower (250):
KRT80, ARHGEF28, SLC39A14, HJURP, CDT1, PTPRF, PRR11, CDK6, CENPW, ZWILCH, HELLS, CKAP2L, FBXO5, BRI3BP, TNFRSF12A, KIF22, TRIP13, CHRNA1, NCAPG2, ALCAM, CCNA2, SLC2A1, UBE2T, UHRF1, HTR1B,
SKA1, BUB1B, NT5E, C1GALT1, SMURF2, RTL10, ITGB3, FANCA, SAMD4A, AK4, ASPM, RFLNA, PKMYT1, CEP55, NF2, CHAF1A, BDNF, MGLL, CDK1, FRMD5, PHLDB2, FOXM1, FAM111B, KIF4A, KIF2C,
RRM2, HELZ2, TTK, FANCD2, SCN8A, BIRC5, MKI67, CCNE2, ANLN, UBE2C, DNMT1, NDC80, SDC4, ARHGAP11A, KNL1, BMP4, CLSPN, KIF23, OAS3, GEN1, CCN1, KIFC1, EXO1, FRMD6, WDR62,
GBP1, PDGFC, NCAPD2, ANXA3, DEPDC1B, CMPK2, OASL, SHCBP1, NTN4, TXNRD2, NEXN, AKAP12, ATAD2, AURKA, TPX2, CDC20, PRC1, CENPK, CKS2, TFRC, SMC4, PBK, BRCA1, TMEM87B, PLK1,
SACK1D, IFIT1, NDC1, IL6, CDCA4, NUF2, GGH, CCNF, DHFR, PTTG1, MARCHF4, PXDC1, STIL, NEK2, MTMR10, SPDL1, XAF1, MCM4, SPC24, RSAD2, RRM1, EXT1, CDCA5, CENPF, CCNB2,
MCM10, ERV3-1, NUSAP1, TCF19, KIF14, BLM, MICAL2, CENPN, CDC25A, GINS1, EPSTI1, MCM2, AURKB, KIF18A, UAP1, ESCO2, POLQ, TOP2A, CIT, DLGAP5, RACGAP1, CHTF18, TNC, GPC4, DEPDC1,
UBE2S, PDGFB, RALGPS2, CIP2A, NMT2, HBEGF, ZWINT, PCLAF, DIAPH3, MCM5, RECQL4, AJUBA, CENPI, CDH2, CDCA2, HMMR, MYBL2, CDKN3, MYBL1, KIF18B, HYI, DTL, KIF11, DLC1, NLGN1,
IFI6, PVR, NCAPG, ORC1, CLDN11, BRIP1, BUB1, PLK4, TAGLN, RAD51AP1, OAS2, TGFB2, NRG1, GTSE1, CCN2, CCNB1, POP1, CDC25C, KIF15, PAICS, MAD2L1, CENPE, GINS2, CDC45, SPAG5,
CENPA, NCEH1, PFKP, TYMS, FANCI, SPC25, IFIT3, HMGB2, INHBA, TK1, KBTBD11-OT1, TMPO, TINAGL1, BMP2, SGO2, SKA3, ADAM9, PIMREG, SMS, AMOTL2, MELK, ESPL1, FEN1, ECT2, CDC6,
ASF1B, ANKRD50, GLIPR1, E2F1, SAPCD2, MX1, KIF20A, SPRY2, LMNB1, ERCC6L, IQGAP3, PLXNA2, TACC3, TROAP, CRIM1, GALNT6, MX2, DCBLD2, CDCA8, NCAPH, SULT1B1, CENPU, CKAP2, KIF20B, CDCA3
